Omeprazole (sodium)_NCI-H661
Homo sapiens, Harmonizome dataset Tahoe Therapeutics Tahoe 100M Perturbation Atlas

Omeprazole (sodium) perturbation in NCI-H661 cell line (Tahoe Therapeutics)

Set type: drug perturbation
Association: gene-drug perturbation associations by differential expression of gene following drug perturbation
Measurement: gene expression by RNA-seq

Increased expression (100):
TRPS1, COL11A1, HNRNPU, HDAC9, PEG10, RERE, CDC73, ADGRV1, NCKAP1, DST, EMP1, PRKD1, SEMA3D, PUM1, TRA2A, ZNF292, SPAG9, NPM1, CHD1, HNRNPA2B1, RAPGEF2, SHROOM3, ZEB2, MARCHF6, PGAP1,
USP3, GALNTL6, FIGN, MKLN1, RHEB, MTF2, CTNNA3, NCOR1, SRP54, TSC22D2, HYCC1, RAD23B, JMJD1C, MB21D2, ZNF217, DENND4C, KDM6A, ACSL3, ACTN4, ADGRL3, CADM2, EPB41L2, ADAM9, YWHAE, MDM2,
HSP90AB1, MYH9, APP, ENAH, DDX5, SMG7, PSMA6, PRKDC, HYCC2, SRRM1, CELF2, HELZ, PPP4R1, NUFIP2, ERBB4, EIF3E, MITF, EEF1A1, BACH2, TRIM33, RAD51B, WWC2, RTTN, UBAP2L, ZFAND3,
SEMA3A, PSMD14, GLS2, PRPF8, SERINC1, SBNO1, MIER1, RASAL2, DNAJC5, SAMD4A, HCN1, ARID4B, PUM2, MEF2A, EZH2, ELOVL5, CLTC, TMEM39A, MEIS2, ANKRD11, NCOA3, CALCR, MATR3, SUPT5H, LUC7L2

Decreased expression (100):
VIM GAPDH HSP90B1 TRIO RPS16 TMSB10 ACTG1 SYT1 TOP2A RPLP1 RPS8 TENM3 MARCKS BNIP3 COL5A2 COL3A1 ENO1 PCDH7 RPS19 RPS13 HMGB1 RBMS3 RPL31 MDK SEMA3C
CCN2 RPL23 LOC112694756 NRG1 RPL37 RPS6 GULP1 RPS24 PDE4D RPL35A SIPA1L3 AGAP1 NSUN6 CDK6 PGK1 TCEA1 CDH19 RPS12 LIMS1 TEX11 SNX6 TPT1 RPL19 EIF4G3 GBE1
ROCK1 MKI67 RPL11 DEK TTC3 LHFPL6 RPL37A TMSB4X EXOC4 P4HA1 CDC42BPA RPLP0 RPLP2 ARHGAP15 DKK1 HSP90AA1 S100A9 PCDH9 SNAPC1 ZSWIM6 RPL34 SET RPS4X DDIT4 PSMA7
PFN1 EIF1 RPS15 CTNNA2 ZFP36L1 BMPR2 ID1 SPDYA RPL30 CKAP2 MED13L KIAA1328 RPL9 USP34 RPL7 ITSN1 RAI1 NAP1L1 STAT3 ATRX GLI3 ATP5F1B IRF2BP2 TUBA1B EIF3K
